CPC006 SW948 6H-trichostatin a-10.0
Homo sapiens, Enrichr library LINCS L1000 Chem Pert

Set type: genes differentially expressed after treatment with a drug or compound
Resource: https://clue.io/

Up-regulated or higher (69):
- ABCD1 (ATP binding cassette subfamily D member 1)
- AHCYL2 (adenosylhomocysteinase like 2)
- AIF1 (allograft inflammatory factor 1)
- ALDH7A1 (aldehyde dehydrogenase 7 family member A1)
- ANGPT2 (angiopoietin 2)
- ANK2 (ankyrin 2)
- APBB2 (amyloid beta precursor protein binding family B member 2)
- APOE (apolipoprotein E)
- APOF (apolipoprotein F)
- ARID1A (AT-rich interaction domain 1A)
- ARL4C (ARF like GTPase 4C)
- ASAP3 (ArfGAP with SH3 domain, ankyrin repeat and PH domain 3)
- ATF7IP (activating transcription factor 7 interacting protein)
- ATP6V0A2 (ATPase H+ transporting V0 subunit a2)
- ATXN2L (ataxin 2 like)
- AURKA (aurora kinase A)
- AZGP1 (alpha-2-glycoprotein 1, zinc-binding)
- BEST2 (bestrophin 2)
- CALU (calumenin)
- CCNA1 (cyclin A1)
- CCND2 (cyclin D2)
- CD44 (CD44 molecule (IN blood group))
- CDO1 (cysteine dioxygenase type 1)
- CEP85 (centrosomal protein 85)
- CLEC16A (C-type lectin domain containing 16A)
- CLN8 (CLN8 transmembrane ER and ERGIC protein)
- COCH (cochlin)
- CYP51A1 (cytochrome P450 family 51 subfamily A member 1)
- DDX27 (DEAD-box helicase 27)
- DMWD (DM1 locus, WD repeat containing)
- DTX2 (deltex E3 ubiquitin ligase 2)
- EPOR (erythropoietin receptor)
- ERG (ETS transcription factor ERG)
- GINS2 (GINS complex subunit 2)
- GOLGB1 (golgin B1)
- GSTM1 (glutathione S-transferase mu 1)
- KCNK10 (potassium two pore domain channel subfamily K member 10)
- KLHL26 (kelch like family member 26)
- LAMB4 (laminin subunit beta 4)
- LBR (lamin B receptor)
- LOC220594
- LOXL2 (lysyl oxidase like 2)
- MAP2K2 (mitogen-activated protein kinase kinase 2)
- MEIS3P1 (Meis homeobox 3 pseudogene 1)
- MELK (maternal embryonic leucine zipper kinase)
- MIIP (migration and invasion inhibitory protein)
- MTMR7 (myotubularin related protein 7)
- NBR1 (NBR1 autophagy cargo receptor)
- NCR3 (natural cytotoxicity triggering receptor 3)
- NEU2 (neuraminidase 2)
- NOX4 (NADPH oxidase 4)
- NPAS2 (neuronal PAS domain protein 2)
- NPM1 (nucleophosmin 1)
- NRTN (neurturin)
- OPRM1 (opioid receptor mu 1)
- PAX8 (paired box 8)
- PDE4DIP (phosphodiesterase 4D interacting protein)
- PPP1R7 (protein phosphatase 1 regulatory subunit 7)
- PTBP2 (polypyrimidine tract binding protein 2)
- RAB3GAP2 (RAB3 GTPase activating non-catalytic protein subunit 2)
- RETREG2 (reticulophagy regulator family member 2)
- RNF19A (ring finger protein 19A, RBR E3 ubiquitin protein ligase)
- RPA2 (replication protein A2)
- RREB1 (ras responsive element binding protein 1)
- SLC17A7 (solute carrier family 17 member 7)
- SLC26A1 (solute carrier family 26 member 1)
- TMT1A (thiol methyltransferase 1A)
- UTP14A (UTP14A small subunit processome component)
- VCAM1 (vascular cell adhesion molecule 1)

Down-regulated or lower (40):
- AQP1 (aquaporin 1 (Colton blood group))
- SMNDC1 (survival motor neuron domain containing 1)
- GTF2H5 (general transcription factor IIH subunit 5)
- CD6 (CD6 molecule)
- ADM (adrenomedullin)
- AKR1C1 (aldo-keto reductase family 1 member C1)
- SUPV3L1 (Suv3 like RNA helicase)
- ASPN (asporin)
- PSMD10 (proteasome 26S subunit, non-ATPase 10)
- RFX5 (regulatory factor X5)
- ARID5B (AT-rich interaction domain 5B)
- BMP5 (bone morphogenetic protein 5)
- ACOT7 (acyl-CoA thioesterase 7)
- CD209 (CD209 molecule)
- PRR15L (proline rich 15 like)
- DAXX (death domain associated protein)
- IL16 (interleukin 16)
- DFFB (DNA fragmentation factor subunit beta)
- CNDP2 (carnosine dipeptidase 2)
- FAM149B1 (family with sequence similarity 149 member B1)
- ACTR5 (actin related protein 5)
- CTRB2 (chymotrypsinogen B2)
- TCERG1 (transcription elongation regulator 1)
- RUVBL1 (RuvB like AAA ATPase 1)
- TMCO1 (transmembrane and coiled-coil domains 1)
- CROCC (ciliary rootlet coiled-coil, rootletin)
- CDK9 (cyclin dependent kinase 9)
- DMAC2L (distal membrane arm assembly component 2 like)
- AKR1B1 (aldo-keto reductase family 1 member B)
- PAK6 (p21 (RAC1) activated kinase 6)
- BBIP1 (BBSome interacting protein 1)
- EED (embryonic ectoderm development)
- UBE2L6 (ubiquitin conjugating enzyme E2 L6)
- NUSAP1 (nucleolar and spindle associated protein 1)
- SH3BP5 (SH3 domain binding protein 5)
- TASOR (transcription activation suppressor)
- FGL1 (fibrinogen like 1)
- DUS1L (dihydrouridine synthase 1 like)
- OXA1L (OXA1L mitochondrial inner membrane insertase)
- VPS72 (vacuolar protein sorting 72 homolog)
